Organism: Homo sapiens
Source: Harmonizome dataset NIBR DRUG-seq U2OS MoA Box Gene Expression Profiles
Set type: drug perturbation
Association: gene-drug perturbation associations by differential expression of gene following drug perturbation
Measurement: gene expression by RNA-seq

Increased expression (49):
- RPS27 (ribosomal protein S27)
- RPLP1 (ribosomal protein lateral stalk subunit P1)
- NDUFA9 (NADH:ubiquinone oxidoreductase subunit A9)
- RPS14 (ribosomal protein S14)
- S100A2 (S100 calcium binding protein A2)
- RPL35A (ribosomal protein L35a)
- S100A6 (S100 calcium binding protein A6)
- RPL38 (ribosomal protein L38)
- RPL37A (ribosomal protein L37a)
- UQCR10 (ubiquinol-cytochrome c reductase, complex III subunit X)
- MT1E (metallothionein 1E)
- COX8A (cytochrome c oxidase subunit 8A)
- MYL12B (myosin light chain 12B)
- C19orf33 (chromosome 19 open reading frame 33)
- RPS29 (ribosomal protein S29)
- RPS19 (ribosomal protein S19)
- PYY (peptide YY)
- ROMO1 (reactive oxygen species modulator 1)
- MLF2 (myeloid leukemia factor 2)
- COX6B1 (cytochrome c oxidase subunit 6B1)
- FAU (FAU ubiquitin like and ribosomal protein S30 fusion)
- RPL31 (ribosomal protein L31)
- PABPC1 (poly(A) binding protein cytoplasmic 1)
- RPS15 (ribosomal protein S15)
- NDUFA11 (NADH:ubiquinone oxidoreductase subunit A11)
- CSE1L (chromosome segregation 1 like)
- RPLP2 (ribosomal protein lateral stalk subunit P2)
- RPL18A (ribosomal protein L18a)
- COMMD4 (COMM domain containing 4)
- UQCR11 (ubiquinol-cytochrome c reductase, complex III subunit XI)
- RPS21 (ribosomal protein S21)
- RPL18 (ribosomal protein L18)
- ATP5F1E (ATP synthase F1 subunit epsilon)
- NDUFA3 (NADH:ubiquinone oxidoreductase subunit A3)
- CHURC1-FNTB (CHURC1-FNTB readthrough)
- PTRH2 (peptidyl-tRNA hydrolase 2)
- ANXA2 (annexin A2)
- NDUFA2 (NADH:ubiquinone oxidoreductase subunit A2)
- HSPA8 (heat shock protein family A (Hsp70) member 8)
- RPL13A (ribosomal protein L13a)
- RPL19 (ribosomal protein L19)
- CCNB1 (cyclin B1)
- SNRPD2 (small nuclear ribonucleoprotein D2 polypeptide)
- COX5B (cytochrome c oxidase subunit 5B)
- MRPL14 (mitochondrial ribosomal protein L14)
- CLIC1 (CLIC family member 1)
- UBC (ubiquitin C)
- SSR4 (signal sequence receptor subunit 4)
- TMBIM6 (transmembrane BAX inhibitor motif containing 6)

Decreased expression (23):
MYL6 RPL11 MAGED1 MEPCE TOR1B RRM2 HNRNPAB DHRS2 MCM3 RXYLT1 ZNF740 TRAPPC1 NPC2 PPM1G NFKBIA YBX1 RSRC2 TM9SF3 MAGEA4 SENP1 CDC20 PKM PRRC2B

Set: AE-28-IQ88_0.1uM
Dose=0.1uM, Lificiguat, Apoptosis Inhibitors;Angiogenesis Inhibitors;Hypoxia Inducible Factor 1-alpha (HIF-1alpha) Inhibitors;Guanylate Cyclase Activators targeting GUCY1B2, GUCY1A2, GUCY1A1, GUCY1B1, STAT2 (Novartis, 5712)
Link: https://pubchem.ncbi.nlm.nih.gov/compound/5712
